# CRCGN015_HEPG2_48H:B07

Organism: Homo sapiens
Source: Harmonizome dataset Carcinogenome Chemical Perturbation Carcinogenicity Signatures
Set type: small molecule perturbation
Association: gene-small molecule perturbation associations by differential expression of gene following small molecule perturbation
Measurement: gene expression by L1000 assay

(2s)-2-amino-4-(2-aminophenyl)-4-oxobutanoic acid 96.91 um perturbation at 48 h in HEPG2 (Carcinogenome)

Increased expression (18):
- CISD1 (CDGSH iron sulfur domain 1)
- SMIM40 (small integral membrane protein 40)
- PRR15L (proline rich 15 like)
- EPHB2 (EPH receptor B2)
- EDEM1 (ER degradation enhancing alpha-mannosidase like protein 1)
- VAT1 (vesicle amine transport 1)
- ADO (2-aminoethanethiol dioxygenase)
- FAH (fumarylacetoacetate hydrolase)
- HMOX1 (heme oxygenase 1)
- PACSIN3 (protein kinase C and casein kinase substrate in neurons 3)
- TRIP10 (thyroid hormone receptor interactor 10)
- MELK (maternal embryonic leucine zipper kinase)
- APOO (apolipoprotein O)
- NDUFAF3 (NADH:ubiquinone oxidoreductase complex assembly factor 3)
- DNAJB1 (DnaJ heat shock protein family (Hsp40) member B1)
- RAB8B (RAB8B, member RAS oncogene family)
- PPARG (peroxisome proliferator activated receptor gamma)
- SRPX (sushi repeat containing protein X-linked)

Decreased expression (28):
PSMD10, CCNB1, PROM1, CXADR, SLC25A13, PPP2R5E, TXNDC9, MAP4K4, UNC50, RAB4A, VDAC1, SLC9A1, PDCL3, RGS7, CHST10, SEMA4C, RGPD2, TBC1D31, PLCB4, RTL10, TRAPPC8, KPNA2, PLXDC2, PPFIBP2, RBM41,
PTPRZ1, PRMT7, COL21A1
